Organism: Homo sapiens
Source: Enrichr library LINCS L1000 Chem Pert
Set type: genes differentially expressed after treatment with a drug or compound
Resource: https://clue.io/

Up-regulated or higher (183):
AASS, ABCC3, ABCF2, ABCF3, ADAR, ADARB1, ADCYAP1, ADH5, AK2, AKIRIN2-AS1, AKR1C3, AKR7A2, ALDH1A3, ALDH2, ALOX5AP, ALPG, ALPK3, ANK1, ANXA2P1, ANXA2P2, APLNR, APLP1, APOE, APPBP2, ARHGAP11A,
ARHGAP19, ARHGAP22, ARHGAP33, ARID4B, ARMH3, ATP2B1, ATP5MJ, ATP6V0A1, ATP6V0E1, ATXN10, ATXN2L, AVP, BAP1, BAX, BBX, BMP3, BNC2, BNIP3, BRD3OS, C12orf43, C2CD2L, CACNA1F, CAD, CAPN1, CAPRIN1,
CARD10, CASKIN2, CCDC144A, CCNA2, CDC20, CEBPB, CEBPD, CEP68, CEP72, CEP76, CFH, CGREF1, CHN2, CKB, CLDND1, CLEC16A, CLEC7A, CLN8, CLU, CNDP2, CNOT1, CNPPD1, COPS7B, COPS8, CPNE6,
CREB1, CRISP1, CSAD, CSF2RA, CTSE, CXCR6, DCAF11, DDX31, DDX52, DENR, DHRS12, DHRS2, DKFZP434A062, DKK3, DPM2, DSG2, DTX2, DUSP22, DYNC1LI2, ECH1, EIF5B, EMC8, ENSA, ETV2, EXOG,
FBXO24, FERMT2, FSHB, GALR2, GFAP, GNAI3, GRK6, GTF2H3, GTPBP8, H2BC8, HAX1, HBB, HHEX, HIC2, HOXB8, ICAM3, IDUA, IFT122, IGF1R, IKBKB, IL16, IL1R2, IL22RA1, IL27RA, IL2RB,
IMPG1, ISG20L2, ITGB1BP2, JAG2, KCNA3, KCNAB1, KCTD14, KNL1, LEPR, LIG3, LIMCH1, LINC00574, LSM14A, MARS1, MIA2, MIF, MRPL12, NOP14-AS1, NRF1, NTRK2, OSBPL7, PECR, PIN1P1, PLS1, PLXNA1,
PMM2, PPP2R5B, PPP6R1, PRKCI, PRKX, PROM1, PRR14, PTK2B, PTPRC, RBM6, RELB, RRAGA, SFI1, SFN, SLC30A3, SNX6, SRCAP, SYNGR3, SYTL2, TATDN2, TCP11L1, TM4SF1, TMEM156, TRIM2, TTC23,
UGDH, UGT8, ULBP1, ULK2, ZC3H7B, ZSCAN18, ZSCAN2, ZWILCH

Down-regulated or lower (136):
BAHCC1, DSP, ZC2HC1C, CYP3A4, GABRQ, C7, ANKRD2, HGFAC, TIMM17B, EFCAB14, UBE3C, MOG, LAGE3, FOLH1, TUBB6, FOXA2, ANKRD27, ARMC8, ANKHD1, MYL9, OXCT1, FKBP4, P2RY13, GPRC5B, PCM1,
CASP3, AKAP13, CD3G, DBN1, JADE2, RPS6, ABHD2, APPBP2, STAT1, CD86, ASGR1, TIMM9, ANKLE2, HNRNPC, MNAT1, ANXA3, CD40, CLCA1, FGFR2, OXLD1, ALOX12B, GOLGA7, OPLAH, APP, ASB1,
DCAKD, TNIP1, H2AC6, SMYD3, ARPP19, BCL6, HELZ, LPGAT1, ATP2A3, ATG2B, BAHD1, AMH, GPX7, ELK4, CLPTM1, SHB, H2BC9, DEGS1, CTTN, FAM171A1, DDOST, ADGRB1, ARL1, TENT5A, DPP6,
DDX19A, FERMT2, AMD1, RPN1, GABRG2, TGFBR2, CACNG2, GFI1B, GRAMD4, HELLS, EED, ATRN, COBLL1, CAPRIN2, ARHGDIB, ADAM5, CNOT4, ANXA2, DAXX, ADGRE3, FBRS, TACC2, GMIP, ANKRD36BP2, GUCA2B,
SACK1E, FTCD, MICALL1, CHRNA4, HROB, ACBD3, IFNA2, CDC42EP3, CROCC, ALOX12, JMJD6, PSME2, ALAD, ATM, GNPDA1, CHI3L1, C8orf44, STAT5B, GK, ANXA5, ADAM3A, AP2S1, GNAS, CLSTN1, COA1,
DUSP4, CABIN1, IL1B, ARSB, ACOT13, GUCY1A2, ASNS, F2R, DNAAF2, RFX5, PIP4K2B

Gene list: CPC019 MCF7 24H-BRD-K55116708-10.0
